# terazosin-2530

Organism: Homo sapiens
Source: Harmonizome dataset CMAP Signatures of Differentially Expressed Genes for Small Molecules
Set type: small molecule perturbation
Association: gene-small molecule associations by differential expression of gene following small molecule perturbation
Measurement: gene expression by microarray

Increased expression (99):
- ACOXL (acyl-CoA oxidase like)
- APAF1 (apoptotic peptidase activating factor 1)
- APOBEC3G (apolipoprotein B mRNA editing enzyme catalytic subunit 3G)
- CACNB1 (calcium voltage-gated channel auxiliary subunit beta 1)
- CAMSAP2 (calmodulin regulated spectrin associated protein family member 2)
- CARF (calcium responsive transcription factor)
- CCDC198 (coiled-coil domain containing 198)
- CD59 (CD59 molecule (CD59 blood group))
- CD6 (CD6 molecule)
- CIITA (class II major histocompatibility complex transactivator)
- CLDN9 (claudin 9)
- COL10A1 (collagen type X alpha 1 chain)
- CREM (cAMP responsive element modulator)
- CRHR2 (corticotropin releasing hormone receptor 2)
- CTNND2 (catenin delta 2)
- CTSV (cathepsin V)
- DMP1 (dentin matrix acidic phosphoprotein 1)
- DNASE2 (deoxyribonuclease 2, lysosomal)
- EDN1 (endothelin 1)
- EDRF1 (erythroid differentiation regulatory factor 1)
- ENPP4 (ectonucleotide pyrophosphatase/phosphodiesterase 4)
- EPHB4 (EPH receptor B4)
- EZH1 (enhancer of zeste 1 polycomb repressive complex 2 subunit)
- FGF21 (fibroblast growth factor 21)
- FGF22 (fibroblast growth factor 22)
- FGL2 (fibrinogen like 2)
- FN1 (fibronectin 1)
- FXYD6 (FXYD domain containing ion transport regulator 6)
- GABBR2 (gamma-aminobutyric acid type B receptor subunit 2)
- GDPD3 (glycerophosphodiester phosphodiesterase domain containing 3)
- GGA1 (golgi associated, gamma adaptin ear containing, ARF binding protein 1)
- GRIP2 (glutamate receptor interacting protein 2)
- GSDME (gasdermin E)
- HCN4 (hyperpolarization activated cyclic nucleotide gated potassium channel 4)
- HLA-DRA (major histocompatibility complex, class II, DR alpha)
- ITGA8 (integrin subunit alpha 8)
- KERA (keratocan)
- KIAA0087 (KIAA0087 lncRNA)
- KRIT1 (KRIT1 ankyrin repeat containing)
- KYNU (kynureninase)
- LILRB3 (leukocyte immunoglobulin like receptor B3)
- MAGEB4 (MAGE family member B4)
- MAPK10 (mitogen-activated protein kinase 10)
- MCM3AP (minichromosome maintenance complex component 3 associated protein)
- MEG3 (maternally expressed 3)
- MFSD6 (major facilitator superfamily domain containing 6)
- MTCP1 (mature T cell proliferation 1)
- MYH10 (myosin heavy chain 10)
- NAB2 (NGFI-A binding protein 2)
- NIPAL3 (NIPA like domain containing 3)
- NR4A2 (nuclear receptor subfamily 4 group A member 2)
- NTRK1 (neurotrophic receptor tyrosine kinase 1)
- OLFM4 (olfactomedin 4)
- P2RY1 (purinergic receptor P2Y1)
- PADI1 (peptidyl arginine deiminase 1)
- PBX2 (PBX homeobox 2)
- PCNX1 (pecanex 1)
- PDLIM1 (PDZ and LIM domain 1)
- PHF20L1 (PHD finger protein 20 like 1)
- PHLDA1 (pleckstrin homology like domain family A member 1)
- POFUT1 (protein O-fucosyltransferase 1)
- POU4F1 (POU class 4 homeobox 1)
- PPIL2 (peptidylprolyl isomerase like 2)
- PPP1R16B (protein phosphatase 1 regulatory subunit 16B)
- PPP1R37 (protein phosphatase 1 regulatory subunit 37)
- PPP1R3A (protein phosphatase 1 regulatory subunit 3A)
- PRR15L (proline rich 15 like)
- QPCTL (glutaminyl-peptide cyclotransferase like)
- RARRES2 (retinoic acid receptor responder 2)
- RIPOR1 (RHO family interacting cell polarization regulator 1)
- RPL23AP32 (ribosomal protein L23a pseudogene 32)
- RUNX1 (RUNX family transcription factor 1)
- SENP7 (SUMO specific peptidase 7)
- SIDT2 (SID1 transmembrane family member 2)
- SIGLEC7 (sialic acid binding Ig like lectin 7)
- SIX2 (SIX homeobox 2)
- SLC11A1 (solute carrier family 11 member 1)
- SLC12A4 (solute carrier family 12 member 4)
- SLC25A30 (solute carrier family 25 member 30)
- SLC26A4 (solute carrier family 26 member 4)
- SLC6A16 (solute carrier family 6 member 16)
- SMTN (smoothelin)
- SMURF1 (SMAD specific E3 ubiquitin protein ligase 1)
- STOML1 (stomatin like 1)
- STS (steroid sulfatase)
- SUPT20H (SPT20 homolog, SAGA complex component)
- TBC1D1 (TBC1 domain family member 1)
- THBS1 (thrombospondin 1)
- TLK1 (tousled like kinase 1)
- TRD (T cell receptor delta locus)
- TRIM14 (tripartite motif containing 14)
- TSC2 (TSC complex subunit 2)
- TYMP (thymidine phosphorylase)
- UPF3A (UPF3A regulator of nonsense mediated mRNA decay)
- VCX2 (variable charge X-linked 2)
- WFDC2 (WAP four-disulfide core domain 2)
- ZFTRAF1 (zinc finger TRAF-type and ring finger containing 1)
- ZNF219 (zinc finger protein 219)
- ZNF688 (zinc finger protein 688)

Decreased expression (98):
ABCC2, ACADS, ADAP2, ALOX12, APBB1IP, ATG10, ATP13A2, AXIN1, BSPRY, BTBD18, CCL4, CD79B, CDH10, CDR2L, CHPF, CLEC2D, CLN6, COQ6, CPNE7, CRYL1, CTC1, CTSO, DOK3, DRC8, DUSP2,
EFNA3, ERCC4, FAM13C, FBXL15, FBXL7, FKBP14, FURIN, GCH1, GIPR, GLCE, GPRIN2, GPX2, HAAO, HCG4, IFIT1, IFT81, INF2, IPPK, ITPKC, KAT2A, LATS1, LAX1, LINC00115, LOC257152, LRRK1,
METTL2B, MGP, MICA, MINAR1, MTERF1, MTMR12, NNAT, NOL10, NT5DC3, NXF2, OLAH, PADI2, PAK1, PCBP4, PCDH12, PDGFD, PDZD7, PEX13, PIK3R2, PODXL2, PPARG, PRRG1, PRSS21, RAPGEFL1, RFPL1S,
RHOBTB1, RPL13P5, RTL8C, SERINC5, SPEF1, SPINK2, SRD5A3, STBD1, STEAP4, STX5, TAF13, TEC, TMC5, TRAPPC14, TTC23, TTLL1, TUT1, XAB2, XPNPEP3, ZNF701, ZNF768, ZNHIT2, ZSCAN31
